Set: Nafamostat (mesylate)_J82
Species: Homo sapiens
Database: Harmonizome dataset Tahoe Therapeutics Tahoe 100M Perturbation Atlas
Description: Nafamostat (mesylate) perturbation in J82 cell line (Tahoe Therapeutics)
Set type: drug perturbation
Association: gene-drug perturbation associations by differential expression of gene following drug perturbation
Measurement: gene expression by RNA-seq

Increased expression (100):
HLA-B, HLA-A, AKAP12, NAMPT, MT2A, ASAP1, BASP1, GOLGA4, FTH1, RBM39, B2M, OSMR, TXNRD1, PLOD2, PRRC2C, RBM25, RPS6, PALM2AKAP2, RPL4, ETS1, PHLDB2, EIF1, PTK2, FNDC3B, PABPC1,
EIF5B, HSP90B1, ERO1A, B4GALT5, SET, SLC12A8, RTN4, SRSF11, KTN1, MT1X, GBE1, ABCA1, FLNB, RPLP2, BCL2L1, TPM3, NIPBL, AKAP9, PRRC2B, IMMP2L, FNBP4, ARFGEF2, SENP5, THOC2, HMGN2,
FAF1, KDM2A, CD44, ANKRD11, BOD1L1, ZNF148, ZMYM2, LUC7L3, PTPN1, FUS, VIM, PIBF1, RAI14, ZNF432, IFI6, RB1CC1, SRRM2, ECPAS, CEP95, ATXN2, DLG1, PARP4, ZNF292, ZFC3H1, ANP32B,
ELL2, RPL26, RBMS1, ZMYND8, ZEB2, TBC1D5, KPNB1, NF1, TANC2, CEP350, JMJD1C, ANKHD1, PDS5B, BDP1, FAM120A, KMT2C, DIAPH3, SBF2, RAB6A, CDC42BPA, ITCH, CRYBG3, ANKRD17, DIS3, SREK1

Decreased expression (100):
FN1 IGFBP3 GAPDH HSPA5 ABI3BP NALF1 NDRG1 SERPINE1 ANXA2 AHNAK INTS6 SEMA5A FTL GNB1 POTEF F3 TLE4 SLIT2 ASPH PHACTR1 SOD2 PLCB4 FSTL1 FRMD6 GLIS3
SPOCK1 NABP1 LDHA PDLIM5 PGK1 PDIA3 PODXL ZSWIM6 CAVIN1 EIF4G2 DIPK2A ZNF804A UGCG STARD13 TMEM263 HSP90AA1 COL12A1 BHLHE40 ACTG1 NSD2 AEBP2 VDAC1 CUL4B CAST SULF1
PKM VCL ADAMTS6 PPP1R10 SCD LARP4B GNB4 CLIC4 CNOT1 SLC2A3 GLIPR1 IGFBP5 TIMP3 NPPB TGFB2 INSIG1 DEK ADAM32 ACTN4 HNRNPA2B1 HMGCS1 PRUNE2 ANKRD33B RYBP MATN2
EGFR UBE2H PPP1CB FGFR1 HEG1 QKI HLA-C TSC22D2 LYPD6B LAMC1 PDE1C BZW1 HSPH1 SLC25A36 RSU1 HBP1 NPAS3 TFRC DDIT4 E2F3 BRIP1 WNT5B RAP1B GALNT18 RALY
